Set: GSE116810 5 V 0 SELINEXOR HUMAN
Species: Homo sapiens
Database: Enrichr library RummaGEO DrugPerturbations 2025
Study: GSE116810
Set type: genes differentially expressed after treatment with a drug or compound
Resource: https://rummageo.com/

Up-regulated or higher (1136):
DLGAP3, ITM2C, RUSC1, NFKBIE, SLC35E4, IL2RG, CARD11, HOXC4, ZSWIM4, ZC3H12A, PYCR1, HDGF, VPS72, CLIP2, PIGS, IGFBP4, TNFAIP2, RFC2, COMMD3-BMI1, THAP7, ABRACL, TP53I11, USP39, CCDC71L, SLC29A1,
CSK, DONSON, FBLN1, RFC5, QTRT1, IL32, CCNE2, PCGF2, CCDC69, HSPB1, SMAD3, PAFAH1B3, PELI1, PSMA1, NXPH4, PLEKHA8, TUBB, EGR2, CHORDC1, KREMEN2, IFRD1, DPF1, CALR, PDE4A, CYB561A3,
CTNNA1, ALYREF, RPS6KA3, SRPRA, SIPA1, RASSF7, PRKCA, ELAVL1, NAB2, PLIN3, LIMA1, ABHD3, PARP9, KIF21B, PSMB3, GLI1, HDAC7, DUSP22, TSC22D4, CD247, SRRT, ID3, SLC7A11, PRMT1, HNRNPF,
WDR4, ACAA2, CD53, WNT7B, PPP4R1, PSMD11, SRGN, KCNN1, FTL, CXXC1, PHF6, RBM15, SND1, TGFB1, SSBP2, MOB1B, TMEM214, MAFG, LDHB, GZF1, PLEKHG2, BTK, FNDC3A, VPS37B, DOK3,
YBX2, HIVEP3, ARHGAP23, LILRB4, ST3GAL4, SLC31A1, TYMS, PGAM4, SETD7, MCTP1, MALT1, STIP1, IL1R1, ATP8B2, ARHGEF40, CIAO2A, ZNF219, STT3A, RASSF2, PRKD2, ANKRD50, METAP1, JOSD1, TRIM38, PSMB6,
NACC1, NRP2, TUBA1A, DTX3L, TASL, PTPRC, RGS19, NLRP3, COMMD3, SNX8, MELK, HIVEP1, PHB2, PSMA5, CXCR5, UVRAG, KHDRBS1, FAM219A, BRPF3, DOCK8, PRAG1, TOR4A, EIF2B4, CDC45, BATF,
CLTC, RAB8B, DPP9, NRM, CLK3, WWC3, PDPN, KDM6B, MSN, RHEBL1, EFNA4, ANKRD33B, SPI1, DMXL2, SERHL2, PROSER2, PRMT2IP, RARA, ARHGDIA, ST3GAL1, RING1, NT5DC2, TAF6L, ARHGEF3, IDE,
HDAC9, IFIT3, ADAM15, IRF2BP2, LPL, BTG3, PHKB, SIAH2, XRCC5, RTN4R, CD180, GOT2, CGNL1, SPRED2, CCT7, BSG, GRINA, FAH, DOCK7, RPS6KB2, NASP, FLAD1, FTH1, PDLIM7, NIT1,
PHB1, SLX9, ATP1A4, OPTN, TP73, TP53INP2, MPP2, FOXN3, ATAD3A, RHOF, GIPC1, ZFP36L1, FOXP4, KDM2B, SERAC1, MEF2A, STAMBPL1, NFE2L3, SPTAN1, SDCBP, AGPAT3, ATP6V1E1, PTPRJ, ZNF608, PDCD4,
MTOR, ASF1A, PDIA3, TAOK3, NRROS, SOX18, CD36, DAD1, HSPA8, PDE9A, IRF5, FIBP, INPPL1, SKI, ST3GAL2, CCT8, CLCN5, PAQR4, CCT4, TRIM3, BCL3, PLCG2, VASP, DOK1, EPHB2,
SSX2IP, TNIP1, CBX1, ZFP36, TRPM4, SIRPA, HOMER3, EEF1A2, FCGR2B, ZFHX3, ITCH, RRAS2, GTF2IRD1, SLC7A8, MAP1B, CDK14, YWHAZ, MMP15, ATP2B4, ZMYM3, PDZD2, APOBEC3G, ACOT7, PRXL2B, SLC2A6,
ATP11B, UEVLD, CCDC107, TFDP2, PPP1R18, GCNT1, IL10RA, ENPP4, NOTCH1, TAX1BP3, NFKBIB, ADGRG5, IRAG2, AKNA, TAPBP, FYTTD1, KIF21A, PLK3, AGPAT2, GDA, CABLES1, NFKB1, SLC39A1, HSD17B4, SLCO4A1,
NR4A1, LAMC1, RGS2, KLF16, PTCH1, GNAI2, SERPINE2, JAM2, PPY, PCDHGC3, NAA40, ENDOD1, CBX2, CHSY1, SFMBT2, KANK3, BCL2L12, PDE8A, CBL, WDR76, SMPD2, FLII, MTCH2, CLDN23, TEAD3,
SH2B3, RMC1, SLC6A20, TUBB3, L3MBTL3, ACTR2, HSP90AA1, ENO2, PTPRCAP, CCND1, XRCC1, DCLK2, STAC3, SPAG9, SYNGR2, BAZ1A, SEC23B, SPATA2L, BCL2, ERC2, ARL6IP5, WDR1, PSMA7, ADAM19, RTN4,
CNNM4, IER5, PPP6R1, GLYATL2, PELI3, GMPPA, SLC35C1, KIAA0513, PARD6A, AUNIP, PEAK1, NOTCH2, SNTB2, IFIH1, CDPF1, MRPS27, RCOR2, CAMK2D, CD40, TARBP1, NME1, PPP1R13B, HSP90AB1, CLIC1, PIK3AP1,
POTEF, FLOT1, TOMM40, CSRP1, ANXA5, MRPS15, MOB3A, HVCN1, SREBF1, SERPINB9, RFXANK, CD63, PML, ZYX, DUSP2, DENND5A, ETS2, KLHL14, EMP3, MARCHF9, KLHL5, SLC25A21, PTPN9, DUSP7, GALNT1,
PSME2, CAV1, MLF2, PHF2, FUBP1, BCL2A1, CCDC88A, MIDEAS, ST13, ICAM1, CHD1, CREG1, CBX6, DDX3X, PPAN-P2RY11, ACSL3, SPTBN2, TRAF1, MSRB1, STAT3, ZDHHC18, HSD17B12, SKAP2, KLC3, HACD4,
CCNI, TNF, RGS14, UBL4A, DEGS1, CASP7, LRR1, RARG, UFD1, HOXC11, LRRC42, VIM, LIX1, NSD1, SRFBP1, ACTR3, ALAS1, BCAR3, CST7, UCHL1, ZC3H12C, DPP7, JAG1, H4C15, NCOR2,
BRMS1L, TIMP2, UBC, ARHGAP17, SLC25A39, LRP10, CADM4, SHFL, CD83, UNC119, MIDN, SLC25A22, SORL1, CTNNAL1, MCMBP, ILF2, LASP1, ELOVL2, EGLN2, CFLAR, ABI2, PNKD, FEN1, SLC35B1, MCU,
APEH, KLHL29, PDCD1, GM2A, MED22, TAC4, CDC37, RILPL2, MSANTD3, CERS2, MAP7D1, RAB11FIP1, KCNK10, MYH10, ITSN1, MTSS1, BAG2, NFKBID, HELLS, PPARA, TUFM, ILK, RNASEK, MYH9, NEDD9,
MEF2D, CHD7, VCP, SERTAD3, ATG5, USB1, BST2, ACTG1, TRIM72, CBX8, KLHL25, ZNF827, SPIB, MAP3K8, MTHFD1, SLC2A4RG, WNT10A, LITAF, MTSS2, TP53BP2, TAF6, SPATS2L, TLR6, BASP1, MTCL2,
ADRM1, NCKAP1L, PITX1, LDLR, PPARGC1B, ASAP3, SNX3, MEF2C, DDX23, AKT1, FAM81A, RASSF4, GYS1, NRARP, OAS2, GPX1, DENND5B, CKAP4, FLOT2, GPATCH11, BAHCC1, LRRC59, SPATS2, PTPRA, CD69,
NSD3, PARP14, UHRF1, SH2D3C, SARNP, NR4A3, RAB5IF, IRF4, BSPRY, TICAM1, SNF8, ZRANB2, RAB29, PSMA6, PHACTR1, DAXX, PRR14, WDR33, TWF2, IGF2BP1, LDLRAP1, ANKRD9, HDAC1, SLC12A4, MX1,
MAGT1, HDGFL3, ARL8A, EPB41L1, SCAMP5, IDH3A, LMF2, VEGFA, ZCCHC24, ARPC2, TFEC, HSPA14, MACC1, TBC1D1, MKNK2, LYSMD2, GFI1, ASPHD2, TMUB1, PAG1, RAI1, EIF2AK2, MAP3K14, SLC50A1, PTPN22,
KIF26B, MAPRE2, VWA5A, PCBD1, RHOC, STAT6, IER3, PHRF1, RAB20, PPP2R5B, KLF9, GANC, STUB1, BAG3, CNN2, CCDC50, SLC1A4, RPS6KA1, ECPAS, MUSK, SACK1G, PITPNM1, TPM3, CDK5, B4GALNT1,
PHF23, SNRPA, BID, SLC4A7, RUNX3, RNF11, RALY, CREB3L4, EHBP1L1, NCAPG2, FERMT3, SLC25A11, MRTFA, SSRP1, CDK2AP2, SACS, CD70, IKZF1, HERPUD1, PLBD1, KMO, SMARCA2, ARHGAP25, MYL12A, MLLT11,
DNMT3A, TFE3, FOXM1, MRPL34, PSMD13, E2F7, DYRK3, COPS6, NFKB2, PCYT2, MPV17L2, CNTROB, TUBB2B, PLOD1, TYRO3, SEC24D, TKT, WSB2, CDK9, TLR10, SLC15A3, PDAP1, PHTF1, NFATC3, TOX4,
MYBL2, VDAC1, PPDPF, FBXO11, TRIP10, CTSH, SLC38A12, SYNJ2, PSMB2, TACC1, CGAS, TRMT112, FKBP4, TIGAR, RRP36, IRAK3, GPR132, MRPL52, ARPC5L, RNF208, PSMD8, CDR2L, ACO2, ACKR3, IDH3B,
GSTP1, PIP4K2C, CD22, UBE2E2, SIK2, C14orf132, ZNF609, CLIP1, ACSL1, PTPN1, TREML2, DDB2, PTK7, SH2D2A, SLC37A1, ENTREP3, PTOV1, LPXN, PER1, MACROH2A1, TOX2, KDM3A, GLIPR2, NAPSA, HSPE1,
SEC61B, STRBP, HSPD1, ANXA6, IFNGR2, SUSD1, ATP5F1C, PDIA6, KPNA3, RRM2, PLIN2, POLD3, ICOS, TUBB4A, LRCH4, INF2, INPP5F, PNN, PLEK, ATP5MC1, FOXC1, CYTH4, SERPINH1, EGR1, PDE7A,
NAT8, ELOVL5, FDFT1, TESK1, TNFAIP8, SLC25A5, SKA1, TLE3, PEA15, HNRNPM, ADD3, GMNN, NACC2, DNAJA1, NDUFS8, GRK3, HNRNPA2B1, PBX2, DNAJC9, WARS1, NCKAP5L, CAPZA1, EPN2, EMILIN2, OPRM1,
RHOG, LDB2, FIRRM, TNFAIP3, RASGRP1, MAPKAPK2, PLEKHH3, TMBIM1, EFHD2, CD82, SLBP, TUBB2A, PPP1R9B, PSME4, MRI1, ANKRD37, RRM1, PSMD3, METAP2, HIVEP2, EPN1, CIC, IFNLR1, TOPBP1, SCMH1,
PLSCR3, ZNF217, NPM3, MRGBP, HYOU1, NFATC2, ZBTB32, LY6E, SIGLEC10, SELENOW, SYNPO, NAT9, LYL1, FGD2, OGFR, VAV2, CAPN1, GALE, PLEKHO1, LTA, SF3B2, NCOA1, NEDD4L, TUBG1, MYL12B,
IMPDH2, CCT6A, XRCC6, PLIN4, REL, CBX4, MBD1, VAV1, RELB, DENND1C, APMAP, ACAP1, SWAP70, PAX5, CORO1C, PXDN, EIF3I, TPM4, SMC6, CD5, VASH2, RASGEF1A, GNB2, ARFGAP3, LPAR4,
SH3PXD2A, TAF12, ARHGAP9, PRDX1, FCRLA, DTX4, GDF11, UBAC1, MRPL49, NECTIN1, PRPF3, ADORA2A, SLFN11, BMPR1A, PSMC3, GAPT, ANXA7, SNX9, NSF, UBR7, NUP160, TNS3, IKZF3, TRAP1, MYRF,
VANGL2, STX5, TLR4, KIAA1217, LRRFIP1, PTGER4, ADSL, ACSL4, SEMA7A, ARHGEF2, P2RX5, PARVB, DVL2, NDST1, ATP5PB, FADS2, DBN1, HSD17B10, TNFSF9, PTPN6, MAPK3, CD80, MORF4L2, ROBO2, IL27RA,
CTSZ, DUSP5, BCORL1, ANKRD11, BCAR1, ATP1B3, APOBEC3C, PIAS3, TTYH3, USP32, CSRP2, SRSF4, CLASP1, HEXIM1, TRAF4, FLNA, RANGRF, ARPC1B, CHD3, ATP1A3, CENPX, DCTN2, TBX15, ATP10A, PDXDC1,
MCL1, CAMSAP2, CCDC28B, SAMSN1, POLA2, RAC2, ZMIZ2, CLSPN, LPAR5, BTBD6, ATP6V0A1, NUP58, GPRIN1, IGF2BP3, CCDC167, COTL1, NUDC, DNAAF19, PPME1, GADD45GIP1, CLEC17A, MPEG1, PIP4K2A, MARK4, PIM2,
CMPK2, SURF4, HUNK, CNPY3, PFN1, DOCK10, FMNL3, ELF4, NNT, AGBL4, H1-0, PIR, PSMC4, FCRL5, UBA1, C11orf24, MS4A1, PSMD1, CHAF1B, LONRF1, MARCKSL1, PLCB3, SLC39A8, NAA10, ANXA2,
ENPP2, UBXN1, CLOCK, RNASEH2A, LUZP1, PRKCSH, APOBEC2, UAP1L1, STIM1, PLD4, DIXDC1, TMEM237, PHF21A, SEC14L1, NIN, ABCA6, CCT3, ARID3B, CMTM4, ACTR1A, NDUFB8, MAP3K11, ARL6IP4, MIOS, HMGN1,
LRRC61, TP53BP1, EHD4, IER5L, RASSF3, ANKLE1, ARPC4-TTLL3, SSH1, NFKBIZ, DIAPH1, ZNF296, ECE1, EIF2AK4, ATP2B1, TALDO1, NRDC, SPINDOC, CELF2, PKN3, ARPC5, PIGX, CHD4, CCL22, EPB41L5, COX5A,
CDC6, RPA4, NIPA1, TTL, PHF1, GATM, ATAD2, NR2F6, FGR, PHF19, CHKA, PSME3, NRSN2, NIPSNAP3A, SEPSECS, SLC43A3, ST6GALNAC4, ZMIZ1, GRK5, PRKCD, ATN1, MYO18A, C1D, PHGDH, ZBTB7B,
TCAF1, IRF2BPL, CDKN2D, AEBP1, HYAL2, AGO2, SAMD1, TRERF1, IFI44L, TCF19, DNASE2, NBPF14, IER2, SAMHD1, DUSP10, TUBB4B, IQSEC1, IQGAP3, TRIM8, TMEM63B, GPX4, AHSA1, CD86, LCK, PRDX3,
DNMT1, PLP2, RREB1, SAE1, ATP6V0D1, HADH, SEMA6B, GMPS, KIF1C, CAP1, CD48, FHOD1, HAUS1, NUDT22, LIMK1, C20orf96, PRDX5, NFKBIA, SQSTM1, PRICKLE1, TCP1, SORT1, MRPS11, ID2, UNC45A,
UQCRC2, SRF, TBL1X, KCTD15, CD72, PARP15, CMTM3, HSPH1, MTA2, CRY1, MYL6B, TEP1, SDC4, SPPL2A, NFATC1, EIF4A1, ETF1, CDK2, SRSF5, RAB39A, FAM171A2, MARS1, TFEB, CLTB, IFI30,
MCOLN2, LPCAT3, TGFBR3, CDK2AP1, CFH, MYO1E, NABP2, KIAA0930, SH3BP1, ITPKB, GFPT1

Down-regulated or lower (1426):
AACS, AARS2, AASDHPPT, ABCA3, ABCC9, ABLIM1, ABLIM2, ABR, ACD, ACKR4, ACP4, ACP5, ACSF3, ACSM2A, ACSM3, ACSS1, ACTMAP, ACVR2B, ADA2, ADAM12, ADAM17, ADD1, ADD2, ADGRD1, ADNP,
ADORA3, ADPGK, AFF1, AFF2, AFF3, AFF4, AICDA, AIDA, AIMP1, AK9, AKAP1, ALDH2, ALDH5A1, ALDOC, ALG10B, ALG3, ALG6, ALKBH8, ALPK1, AMFR, AMN1, ANAPC1, ANGEL2, ANKH, ANKRD28,
ANKRD36C, ANKRD37, ANKRD44, AP3B1, APBB1IP, APBB2, APOB, APOD, APOL3, APPL2, AREL1, ARHGAP1, ARHGAP11A, ARHGAP12, ARHGAP19, ARHGEF4, ARHGEF7, ARID3C, ARIH1, ARL6IP1, ARLN, ARPP19, ARPP21, ARRDC3, ARV1,
ASB13, ASB4, ASB8, ASH1L, ASNS, ASPM, ASPSCR1, ASXL2, ATF4, ATF7IP, ATF7IP2, ATG13, ATG2B, ATL2, ATM, ATMIN, ATOSA, ATP10B, ATP4A, ATP6V0A2, ATP6V1E2, ATP8A1, ATPAF2, ATRN, ATXN7L1,
ATXN7L3B, AURKA, AURKC, B3GALT9, BACH2, BAIAP3, BANK1, BAZ2A, BBC3, BBS10, BBS2, BCAS3, BCAS4, BCAT1, BCKDHA, BCL2L13, BCL7A, BCR, BDKRB1, BEND3, BET1, BICD2, BIRC2, BIRC5, BIRC6,
BKGD, BLCAP, BLZF1, BMF, BMP3, BMP7, BPNT2, BRCA2, BRD8, BRI3BP, BRIP1, BROX, BRWD1, BSN, BTBD2, BTBD3, BTBD7, BTBD9, BTG1, BTG2, BTN3A2, BUB1B, BZW2, C10orf71, C12orf42,
C12orf60, C17orf75, C18orf54, C19orf38, C2CD2, C2orf15, C2orf42, C2orf68, C6orf62, C6orf89, CABLES2, CACNA1H, CACNA1S, CALCOCO1, CALM2, CALML6, CAMK1D, CAMK2B, CAMKK2, CASP2, CBX3, CCDC112, CCDC146, CCDC191, CCDC195,
CCDC25, CCDC28A, CCDC77, CCNB1, CCNB2, CCNDBP1, CCNG2, CCNY, CD160, CD207, CD24, CD27, CD38, CD44, CD74, CD79B, CD81, CD9, CDADC1, CDC16, CDC25B, CDC42BPB, CDHR1, CDHR3, CDHR4,
CDK1, CDK13, CDKL1, CDKN2AIP, CECR2, CELSR1, CEMIP, CENPF, CENPP, CEP126, CEP41, CETN3, CFAP410, CFAP68, CFAP73, CFAP92, CGGBP1, CHAC1, CHD1L, CHD6, CHML, CHMP1B, CHRNA1, CHST15, CHTOP,
CIBAR2, CILK1, CIPC, CIRBP, CITED2, CKAP2, CLEC2D, CLIC6, CLMB, CLMN, CLSTN2, CLXN, CLYBL, CMTR2, CNBP, CNFN, CNNM3, CNOT4, CNOT6, COA4, COASY, COBLL1, COG8, COL18A1, COL9A3,
COLEC11, COQ8A, COX15, COX20, COXFA4L2, CPLX1, CPNE2, CPTP, CRACR2A, CRBN, CREB3L2, CREB5, CREBBP, CREBRF, CRIPT, CRNKL1, CRTAM, CRTC1, CRYBG1, CSGALNACT1, CSNK1E, CST3, CSTF1, CT45A1, CT55,
CTCF, CTDSP2, CTRC, CTSD, CTSF, CUL4A, CUL4B, CXCR4, CXXC1, CXXC4, CYB5D2, CYBB, CYFIP2, CYP2D7, CYS1, CYTH1, CYTH3, CYTIP, DAPP1, DBI, DBNDD2, DCAF10, DCAF16, DCAF17, DCAF5,
DCAF7, DCAF8, DCAKD, DCK, DCP2, DCTN4, DDX10, DDX17, DDX42, DDX43, DDX54, DDX6, DECR2, DEF8, DENND2A, DEPP1, DEPTOR, DERL1, DERL3, DET1, DHCR24, DHRS2, DHTKD1, DHX33, DIMT1,
DIP2B, DIP2C, DIPK1B, DKC1, DMAC2L, DMD, DNAAF5, DNAH17, DNAJC24, DNMBP, DOCK1, DOP1B, DPEP1, DPEP2, DPEP3, DPH1, DPY19L3, DPYSL5, DSTYK, DTD2, DTWD1, DUSP28, DVL1, DYNC1H1, DYNC2I1,
DYNC2LI1, DYNLL1, DYRK1B, DYRK2, E2F5, EDDM13, EDEM1, EEF1A1, EEF1AKMT1, EEF1B2, EEF1G, EEIG1, EFCAB9, EFHC1, EGF, EHMT1, EID1, EIF1AX, EIF2AK1, EIF2AK3, EIF3A, EIF3F, EIF3L, EIF4A2, EIF4B,
ELAC1, ELAPOR1, ELMOD2, ELOF1, ELOVL6, ELP2, ELP3, EMB, EML4, ENTPD5, EPB41, EPC1, EPRS1, ERBB4, ERC1, ERCC6, ERGIC1, ERLIN1, ERVH48-1, ESR1, ESR2, ETNK1, ETS1, ETV6, EVL,
EXD3, EXOSC6, EXT1, EYA4, EZR, FAM117A, FAM117B, FAM120A, FAM120C, FAM135B, FAM161B, FAM177B, FAM187A, FAM204A, FAM216A, FAM220A, FAM234A, FAM53B, FAM78B, FAM86B1, FAN1, FASTKD2, FBH1, FBLN5, FBP1,
FBXL16, FBXO15, FBXO25, FBXO31, FBXO32, FBXW11, FBXW2, FBXW4, FBXW8, FCMR, FCRL1, FDXACB1, FGD3, FKTN, FLT1, FNDC7, FNIP1, FOXO1, FRA10AC1, FRY, G3BP1, GAB2, GABARAPL1, GABPB1, GADD45A,
GAK, GALNS, GALNT15, GAR1, GCM1, GCSAM, GDAP1, GDNF, GEMIN5, GFOD1, GFOD2, GGACT, GIMAP4, GLB1L2, GLE1, GLRA3, GLT8D1, GMFG, GNA12, GNAO1, GNG7, GNPTAB, GOLGA4, GOLGB1, GOLPH3L,
GORASP1, GPATCH8, GPD1L, GPLD1, GPM6A, GPR183, GPR35, GPR52, GPSM1, GRAP2, GRIK3, GRK2, GSAP, GTF2A1, GTF2H3, GTSE1, H1-2, H2BC12, H6PD, HAGHL, HAPSTR1, HBP1, HCK, HDAC4, HEATR1,
HECTD1, HELZ, HEMK2, HENMT1, HERC2, HEXD, HHLA1, HIP1, HIP1R, HIPK3, HJURP, HLA-C, HLA-DMB, HLA-DOA, HLA-DPA1, HLA-DRA, HLA-DRB3, HLCS, HMG20A, HMGB2, HMGCL, HMMR, HNRNPA1, HNRNPH1, HP1BP3,
HRH3, HRK, HS2ST1, HSH2D, HSPA4, HSPG2, HTRA3, HTRA4, IARS1, IARS2, ICE2, IDS, IFT172, IFT52, IFT57, IGF1R, IHO1, IKZF2, IKZF5, IL15, IL16, INCENP, ING3, INHBC, INO80D,
INPP5D, INSYN2A, INTS10, INTS14, INTS2, INTS7, IP6K2, IPO8, IRS2, ISG20, ISYNA1, ITGA4, ITGA6, ITGB1, ITPR1, JAK1, JMY, KANK1, KANK2, KANSL1L, KAT14, KAT5, KAT6A, KAZN, KBTBD2,
KBTBD6, KBTBD7, KCNA3, KCNAB2, KCNC2, KCNJ11, KCNQ1, KCNQ5, KCTD18, KCTD2, KDELR3, KDM4A, KDM4C, KDM5A, KDM8, KIAA0040, KIAA1958, KICS2, KIF20A, KLC4, KLF7, KLHDC2, KLHDC4, KLHL12, KLHL24,
KLHL32, KLLN, KLRC1, KLRC2, KLRC3, KLRC4, KNSTRN, KRCC1, KREMEN1, L3MBTL1, LAMA5, LAMC3, LANCL2, LARP1, LARS1, LDB2, LDB3, LDLRAD4, LEF1, LEMD3, LHPP, LMF1, LMO4, LNP1, LOC102724560,
LONP1, LPGAT1, LPIN1, LPP, LRBA, LRIF1, LRIG1, LRRC38, LRRC51, LSP1, LTAP1, LTBP3, LY75-CD302, LYPLAL1, LYRM7, LYST, LZIC, LZTFL1, MAD1L1, MAD2L1, MAG, MAN1B1, MAP1LC3B, MAP3K1, MAP4K2,
MAP4K5, MAPK10, MAPKBP1, MARCHF1, MARCHF6, MARCHF8, MARF1, MAST4, MAT2A, MAT2B, MAX, MBNL2, MBNL3, MBTD1, MBTPS2, MCRIP1, MCTP2, MDM2, MDN1, MEAF6, MEF2B, MEIS2, MEST, METAP1D, METTL18,
MEX3C, MFGE8, MFHAS1, MFNG, MFSD1, MGA, MID1IP1, MIURF, MLXIP, MLYCD, MMP12, MND1, MOK, MORC2, MORC3, MOSMO, MPP2, MPZ, MRE11, MRFAP1L1, MRO, MRPL10, MRPL24, MRPS17, MRPS18B,
MRPS33, MSL2, MSMO1, MSMP, MTA3, MTHFSD, MTIF3, MTMR1, MTPAP, MTR, MTUS1, MVB12B, MX2, MXD4, MYB, MYC, MYLK4, MYO9A, N4BP2L2, NAA20, NADK2, NAT10, NBR1, NCBP2, NCF1,
NCK2, NCOA3, NCOA5, NCOR2, NDC1, NDC80, NDUFA2, NEIL1, NEK1, NEK7, NEK9, NFS1, NFX1, NFYA, NGDN, NHLRC1, NKAIN3, NKAIN4, NKAPD1, NLN, NLRP4, NME6, NOL4, NOL9, NOP53,
NOPCHAP1, NOSIP, NOXA1, NPIPB13, NPPA, NPTXR, NR1D2, NR1H3, NR6A1, NRF1, NRIP2, NSMCE1, NSUN2, NT5C2, NUCKS1, NUDCD3, NUDT11, NUDT15, NUDT16, NUDT9, NUFIP1, NUGGC, NUP214, NUPR2, NUTM2E,
NXPE3, OAF, OARD1, OAS1, OCA2, OGA, OGFRL1, OGT, OR13A1, OR2L2, OR4K17, OR5A2, OR6C2, ORAI2, OS9, OSBPL10, OSBPL3, OSBPL8, OSR2, OSTC, P2RX3, P4HA2, PACS2, PAFAH2, PAIP2,
PAIP2B, PALD1, PALS2, PAN3, PANK3, PAPLN, PAPOLG, PAPSS1, PARP12, PAWR, PAX6, PCCB, PCDH9, PCDHA4, PCF11, PCGF5, PCIF1, PCMTD1, PCMTD2, PCNX4, PCYOX1L, PDCD11, PDCD6, PDE4B, PDIA5,
PDK2, PDK4, PDPR, PECAM1, PEDS1, PEG10, PELI2, PELP1, PEMT, PGBD2, PHF8, PHYH, PHYHD1, PIGN, PIGT, PIGU, PIK3C3, PIK3R4, PITHD1, PKDREJ, PKNOX1, PKP4, PLA2G12A, PLA2G15, PLA2G2D,
PLAAT2, PLAAT4, PLEKHB1, PLEKHG1, PLEKHM3, PLK1, PLTP, PMF1-BGLAP, PMP22, PNKD, PNMA2, PNOC, PNPLA4, PNPLA8, PNRC2, PODXL, PODXL2, POGLUT1, POLE3, POLI, POLR1A, POLR1B, POLR3B, POLR3D, POLR3E,
POM121, POM121C, POU2AF1, PPAN-P2RY11, PPFIBP2, PPIL1, PPM1K, PPP1R10, PPP1R1C, PPP1R8, PPP2R3B, PPP3CA, PRDM10, PRDM15, PRDM2, PRDM4, PRDX4, PREPL, PRG2, PRKACB, PRKAR2A, PRKCB, PRKCE, PRKCG, PRKX,
PRMT3, PROC, PRRC1, PRRC2B, PRTG, PSD3, PSMF1, PSMG4, PSTK, PTPRE, PTPRG, PTPRQ, PUM1, PUM2, PUS7, PWP1, PYGM, QRSL1, R3HDM2, RAB11FIP3, RAB37, RAB6C, RABGAP1, RABGAP1L, RABGGTB,
RABL2A, RABL2B, RACGAP1, RACK1, RAD17, RAD21, RAG1, RAG2, RANBP3, RANBP3L, RAPGEF1, RASA4, RASAL2, RASSF6, RB1CC1, RBBP7, RBM12, RBM12B, RBM18, RBM20, RBM22, RBM3, RBM38, RBM5, RBM8A,
RC3H2, RCAN2, RCL1, RCSD1, REPS1, REPS2, RESF1, RETREG3, REXO2, RFX7, RGS12, RHBDD1, RHBDF2, RHOH, RHOQ, RICTOR, RIMBP2, RIMKLB, RIMS3, RIOX2, RIPOR2, RLIM, RMDN1, RMI2, RMND5A,
RNASEH2B, RNF103, RNF13, RNF141, RNF144B, RNF20, RNF212, RNF220, RNF41, RNF44, RNGTT, RNMT, RORA, RPGRIP1L, RPIA, RPL10A, RPL11, RPL12, RPL13A, RPL15, RPL17-C18orf32, RPL18, RPL18A, RPL21, RPL22,
RPL23, RPL23A, RPL26, RPL27A, RPL29, RPL3, RPL30, RPL31, RPL32, RPL34, RPL35A, RPL36A, RPL37, RPL37A, RPL39, RPL4, RPL5, RPL6, RPL7, RPL7A, RPL9, RPLP1, RPP40, RPRD2, RPS11,
RPS13, RPS15A, RPS16, RPS18, RPS20, RPS23, RPS25, RPS27, RPS3, RPS3A, RPS4X, RPS6, RPS7, RPS8, RPUSD2, RPUSD4, RRM2B, RRP15, RRP9, RSAD1, RSBN1, RSBN1L, RSL24D1, RTF1, RTL10,
RTN4IP1, RUBCNL, RUMY1, RUMY2, RUMY4, RXRA, S1PR1, S1PR4, SACK1D, SAMD12, SAP30L, SATB1, SATB2, SCAI, SCARA5, SCARB1, SCARB2, SCFD2, SCN2A, SCN4A, SEC31A, SEC62, SECISBP2, SECISBP2L, SEH1L,
SEMA4D, SENP5, SENP6, SENP8, SEPHS1, SEPSECS, SEPTIN9, SERINC3, SERINC5, SERPINF1, SERTAD4, SETD6, SETDB1, SETDB2, SETX, SF1, SFRP5, SFT2D2, SFTPA2, SFTPB, SGF29, SGTA, SH2D4B, SH3BP4, SH3KBP1,
SH3TC1, SH3YL1, SHC3, SHC4, SHISAL2A, SHROOM2, SIGLEC7, SIGMAR1, SIKE1, SINHCAF, SIPA1L2, SLC10A1, SLC12A6, SLC16A9, SLC25A20, SLC25A36, SLC26A2, SLC29A3, SLC2A5, SLC2A7, SLC30A1, SLC35B4, SLC35E2B, SLC35E3, SLC36A2,
SLC38A2, SLC39A10, SLC39A9, SLC43A2, SLC44A1, SLC5A3, SLC6A16, SLC7A1, SLC8A1, SLC9A7, SLC9B2, SLU7, SMAD1, SMAD4, SMAD7, SMARCAD1, SMARCB1, SMG1, SND1, SNTB1, SNX1, SNX29, SNX30, SOX11, SOX4,
SPACA9, SPAST, SPG11, SPIN4, SPNS1, SPOCK2, SPPL2B, SPPL3, SPRING1, SPTBN1, SPTLC2, SQOR, SRBD1, SRCAP, SRD5A3, SRRM2, SRSF10, SRSF2, SRSF3, SRSF7, SRSF8, SSH2, SSPN, SSUH2, ST14,
ST3GAL5, ST6GAL1, STAG3, STARD9, STAT2, STK10, STK17A, STK24, STMP1, STS, STX7, STXBP6, SUMF1, SUMF2, SUN2, SUSD3, SV2B, SYF2, SYK, SYT17, SYTL3, TAB1, TAF1, TAF8, TAGAP,
TAPT1, TAS1R3, TASOR, TASOR2, TCF7L1, TCF7L2, TCFL5, TEX10, TFAM, TFAP4, TGFBR1, THADA, THAP5, THNSL1, THSD7A, TICRR, TIFA, TIGD6, TJP2, TLCD4-RWDD3, TLE2, TLE4, TLE5, TLE6, TLR7,
TM9SF3, TM9SF4, TMCC1, TMCC2, TMED3, TMEM116, TMEM120B, TMEM123, TMEM131, TMEM131L, TMEM154, TMEM181, TMEM185B, TMEM192, TMEM230, TMEM231, TMEM248, TMEM40, TMPRSS15, TMPRSS2, TMT1A, TMX4, TNFSF8, TNKS, TNRC6A,
TNRC6B, TNXB, TOM1, TOMM20, TOMM34, TOMM70, TOP2A, TP53INP1, TPCN1, TPD52, TPT1, TPX2, TRA2A, TRABD, TRAF6, TRANK1, TRAPPC11, TRAPPC2L, TRAPPC6A, TRDMT1, TRIAP1, TRIB2, TRIM23, TRIM41, TRIM44,
TRIM49D2, TRIM66, TRIP13, TRMT10A, TRMT5, TRMT61B, TRPM2, TSC22D3, TSEN2, TSFM, TSHR, TSPAN14, TSPAN31, TTC17, TTC21A, TTC27, TTC7A, TTLL7, TUB, TUBA4A, TUG1, TUSC3, TUT1, TWNK, TXLNG,
TXNIP, UBA52, UBAC2, UBAP2, UBE2C, UBE2D4, UBE2J1, UBE3B, UBN2, UBR2, UBTF, UBXN10, UBXN6, UBXN7, UCMA, UFL1, UMODL1, UNG, UPF3A, UQCRFS1, USP28, USP32, USP38, USP54, UTP20,
UTP25, UTRN, UVSSA, UXS1, VDR, VKORC1L1, VNN2, VPREB1, VPREB3, VPS13C, VPS36, VPS37A, VPS39, VPS4B, VRK1, WASF2, WASHC4, WASHC5, WBP1L, WDFY4, WDPCP, WDR11, WDR19, WDR3, WDR31,
WDR35, WDR36, WDR43, WDR48, WDR74, WDR81, WDR82, WEE2, WIPF1, WNK2, WNT8B, WRN, XKR6, XPO4, XRN1, XXYLT1, YBX3, YIPF3, YIPF4, YLPM1, YPEL3, YPEL5, YTHDF3, ZBED1, ZBTB18,
ZBTB20, ZBTB37, ZBTB44, ZBTB48, ZBTB6, ZC3H12B, ZC3H6, ZCCHC10, ZDBF2, ZDHHC22, ZER1, ZFAT, ZFP62, ZFP64, ZFX, ZHX2, ZKSCAN1, ZKSCAN8, ZMYM6, ZNF10, ZNF100, ZNF101, ZNF106, ZNF141, ZNF146,
ZNF22, ZNF227, ZNF268, ZNF275, ZNF322, ZNF33A, ZNF33B, ZNF407, ZNF510, ZNF512, ZNF518A, ZNF521, ZNF543, ZNF551, ZNF559, ZNF607, ZNF655, ZNF704, ZNF776, ZNF862, ZNF891, ZNF92, ZNHIT6, ZRANB3, ZXDC,
ZZZ3
